Organism: Homo sapiens
Source: Harmonizome dataset LINCS L1000 CMAP CRISPR Knockout Consensus Signatures
Set type: gene perturbation
Association: gene-gene associations by differential expression of gene A following perturbation of gene B
Measurement: gene expression by L1000 assay

Increased expression (250):
LTF, S100A8, CASP10, LGALS13, ALOX5, OLFM4, KRT19, HBB, NRN1, FCGBP, TFF1, PCP4, LCN2, SERPINA1, BMP4, HS2ST1, PAN2, PLN, CD200, UCP2, PTGS2, CSGALNACT1, SLC5A6, SCN3A, PRUNE2,
DHRS2, TSPAN7, ESR1, CFI, CPVL, IGFBP5, SORD, KYNU, ZDHHC6, MTUS1, ADD3, TBC1D9, SSBP2, CHI3L1, GIMAP6, S100A9, MMP7, ABCA8, RNASE6, TADA2A, PIP5K1B, PRKACB, ATP1A2, DUOX2, QPCT,
GPM6B, LPAR6, SCNN1A, ALCAM, NMU, TMT1A, SELL, AKAP12, LYZ, GAP43, AOC1, GABRP, MNDA, NPY1R, ARG2, TMEM158, RARRES1, NLGN4X, PDLIM3, FABP7, PLP1, MAL, NCAM1, CLIC5, H1-10,
CADPS2, LMNB1, NDC80, RNASE2, CXCL1, GDF15, ABHD10, RRAGA, BRCA1, CSTA, TACSTD2, SNCA, PLK1, PCSK1, TENM1, PRKD3, SLC39A8, RUBCNL, CCR2, CYBB, MYO5C, OLFML3, GALNT12, WT1, FKBP4,
ZBED8, DOK5, FCN1, TCTA, TSPAN8, GALNT3, IL33, ZBTB18, ARID4A, PELI2, SLC12A1, G0S2, CLDN7, GPD1L, TCN1, MMP12, SAMSN1, WFDC2, CHST2, PSMD6, CXCL12, PLIN2, TARP, GPA33, ARHGAP6,
PLPBP, XIC, TYROBP, ZFPM2, PREB, CLEC4A, SRBD1, BANK1, CEP15, IRAK3, S100B, SCG5, EPCAM, BHLHE41, FAM171A1, FBP1, CTNND1, CCNA1, CXCL3, GTF3A, LEF1, HHEX, MB, HAS2, FCER1A,
CEACAM8, DEPDC1, NTRK2, C11orf71, ST3GAL6, FGL2, ARHGAP15, DNAJC12, AKR1C3, EDNRB, SLC35A5, LY75, RAD54B, KCNMB1, LCP1, NDNF, HS3ST1, REG1A, CD86, GNAQ, PTGER2, POLE2, KCNJ16, RNASET2, CCNA2,
AK4, REG1B, S100P, FPR1, GPSM3, C1orf115, STEAP1, STC1, NQO1, CLCA4, MAGEH1, EVI2A, SPINK4, SORBS1, RNF167, MACIR, ATF3, PTPRG, PLBD1, MPPED2, C5AR1, RFC5, RAD23B, HGF, PRIM1,
TIMP4, PDZK1, ALDH3B2, TDO2, CLEC5A, CD96, DLD, CYP4F3, AAGAB, RCAN1, PPBP, MS4A4A, TLR1, LIPT1, NUCKS1, SLC7A7, TPM4, UST, CX3CR1, ICAM2, PCDH9, GLOD4, S100A12, PIGP, GINS1,
NEIL3, CERS6, SPDEF, CCRL2, FCGR2A, FCGR2B, DYNC1I1, CXCL6, GUCY1A1, POLR2I, OPHN1, CEP55, KAZN, METTL4, LSM2, TTC19, ACP3, RPRD1A, CALB1, PFKP, FAM107A, CDC42EP3, ATP10B, SH3GL2, CYTL1

Decreased expression (249):
STAT3, RPS4Y1, SPRED2, ALDH7A1, SPRR2B, ISG15, SPRR1A, FBN1, TSPAN4, WASHC4, IFI27, MAP7, FBN2, IGF2BP3, COMP, TIMP3, PERP, AMIGO2, SPRR1B, HAL, LOXL1, DSP, GSN, PHACTR2, TYMP,
IFIT1, C1S, ELN, CXCL10, TBC1D8, DRAM1, CXCL9, MX1, HSPA1A, KRT14, ABCG1, BPIFA1, COL4A2, KRT16, GAPDH, COL5A2, HOPX, RHOD, COL2A1, MIR22HG, SYNGR3, IVL, UBB, COL5A1, RTN2,
MYO1B, FIS1, TES, PRKCZ, CGA, C4BPA, COG7, AREG, SERPINE2, OAS1, SERPING1, GRAMD2B, PLAGL1, NUPR1, SFRP1, AUTS2, THBS1, KRT17, MYO6, MVP, CBX1, IRF7, PROS1, CADM1, PAPSS2,
CDK2AP1, SLURP1, TGM1, ASPN, IKBKE, TUFT1, HSD17B2, SLC12A2, ZKSCAN1, BIK, MET, CEL, IL6R, EZR, SPAG9, LYPD3, IGSF3, SGMS1, SFTPC, GLS, TMEM131L, LTBP2, IFI6, NPR3, COL9A3,
OAS3, MFAP2, COL4A1, DUSP1, SFTPA2, AK1, IL36G, LBH, AKR1C2, TTR, SPRR3, CRCT1, WNK1, ATP9A, CDSN, IFI44L, IFIT3, S100A2, PKP1, RBPMS, FSTL3, FKBP11, KRT6A, AKR7A2, SCGB1A1,
AVPI1, EDN1, ITGAV, CDCA4, PER1, LIMA1, SIK1, ZNHIT1, N4BP1, ITGBL1, MCL1, CTSV, ZNF750, CAV2, PCNA, FSTL1, ANXA5, ARG1, PTK2, CCL5, MN1, PTPN13, SQLE, ACAN, SASH1,
HEG1, OASL, COL16A1, THBS2, SLAMF1, MX2, JMJD1C, TATDN2, NXN, HTATIP2, EPS8L2, RFTN1, EPHX3, TFPI2, RHCG, SFTPB, CPM, SPATS2L, SERPINB2, TNFRSF12A, FST, AKAP8, CD151, CREBBP, IL18,
FGFBP1, KLC1, H2BC12, PRSS21, LMNA, BASP1, ZMAT3, AMDHD2, DUSP7, ARID5B, TMEM204, MEIS1, LTBR, GPX3, RAPGEF2, OSBPL1A, GP1BA, CXCL13, COPA, PLCB4, MYO1E, PLXNA1, P4HB, GNAI1, PHLDA2,
NEDD9, MGLL, SERPINF1, TNS3, CD82, HOXC10, CD81, RIN2, RSAD2, SWAP70, PSMB8, RBM3, STOM, POLR2L, ACTA2, SERPINB7, ABHD4, FGA, DSG1, DYNLT1, IGF2R, CARD10, OAS2, IFIH1, PPL,
DHRS1, SMURF1, CALD1, COL15A1, ANO1, BAD, HLA-B, PLCB3, TOX3, KRT6B, FUCA1, SLC2A6, TRAFD1, PSG5, XCL1, TMEM45A, CTSA, PRDX1, IL32, XAF1, WEE1, DDX60, ZFHX4, BAMBI

Set: NDRG2
NDRG family member 2. This gene is a member of the N-myc downregulated gene family which belongs to the alpha/beta hydrolase superfamily. The protein encoded by this gene is a cytoplasmic protein that may play a role in neurite outgrowth. This gene may be involved in glioblastoma carcinogenesis. Several alternatively spliced transcript variants of this gene have been described, but the full-length nature of some of these variants has not been determined. [provided by RefSeq, Jul 2008] (NCBI Entrez Gene Database, 57447)
Link: https://ncbi.nlm.nih.gov/gene/57447
